# LJP005 MDAMB231 24H-LDN-193189-3.33

Organism: Homo sapiens
Source: Enrichr library LINCS L1000 Chem Pert
Set type: genes differentially expressed after treatment with a drug or compound
Resource: https://clue.io/

Up-regulated or higher (38):
- ATG101 (autophagy related 101)
- CA12 (carbonic anhydrase 12)
- CD1E (CD1e molecule)
- CLDN10 (claudin 10)
- CXCL2 (C-X-C motif chemokine ligand 2)
- CXCL5 (C-X-C motif chemokine ligand 5)
- DCLK1 (doublecortin like kinase 1)
- EEF1A2 (eukaryotic translation elongation factor 1 alpha 2)
- FTH1 (ferritin heavy chain 1)
- GABARAPL1 (GABA type A receptor associated protein like 1)
- GADD45A (growth arrest and DNA damage inducible alpha)
- GOLT1B (golgi transport 1B)
- HEY1 (hes related family bHLH transcription factor with YRPW motif 1)
- HSPA1A (heat shock protein family A (Hsp70) member 1A)
- HSPA6 (heat shock protein family A (Hsp70) member 6)
- HSPB8 (heat shock protein family B (small) member 8)
- HSPH1 (heat shock protein family H (Hsp110) member 1)
- IGHMBP2 (immunoglobulin mu DNA binding protein 2)
- IL1R2 (interleukin 1 receptor type 2)
- MSMB (microseminoprotein beta)
- NAMPT (nicotinamide phosphoribosyltransferase)
- PDZK1IP1 (PDZK1 interacting protein 1)
- PELI1 (pellino E3 ubiquitin protein ligase 1)
- PMAIP1 (phorbol-12-myristate-13-acetate-induced protein 1)
- RNMT (RNA guanine-7 methyltransferase)
- RUNX3 (RUNX family transcription factor 3)
- SCGB1A1 (secretoglobin family 1A member 1)
- SLC16A6 (solute carrier family 16 member 6)
- SLC2A3 (solute carrier family 2 member 3)
- SOD2 (superoxide dismutase 2)
- SPON1 (spondin 1)
- TGFBR3 (transforming growth factor beta receptor 3)
- TNIP1 (TNFAIP3 interacting protein 1)
- TRIM36 (tripartite motif containing 36)
- TUBB2A (tubulin beta 2A class IIa)
- TWIST1 (twist family bHLH transcription factor 1)
- TYMP (thymidine phosphorylase)
- YBX3 (Y-box binding protein 3)

Down-regulated or lower (33):
- NT5E (5'-nucleotidase ecto)
- NEDD9 (neural precursor cell expressed, developmentally down-regulated 9)
- SMC1A (structural maintenance of chromosomes 1A)
- RHOBTB3 (Rho related BTB domain containing 3)
- CLIC4 (CLIC family member 4)
- NEK2 (NIMA related kinase 2)
- ANKMY2 (ankyrin repeat and MYND domain containing 2)
- BMP4 (bone morphogenetic protein 4)
- H2AZ2 (H2A.Z variant histone 2)
- TOP2A (DNA topoisomerase II alpha)
- TPX2 (TPX2 microtubule nucleation factor)
- CDC20 (cell division cycle 20)
- CXCL12 (C-X-C motif chemokine ligand 12)
- ACAT2 (acetyl-CoA acetyltransferase 2)
- CCN1 (cellular communication network factor 1)
- MCM3 (minichromosome maintenance complex component 3)
- SERPINB1 (serpin family B member 1)
- DEK (DEK proto-oncogene)
- TECR (trans-2,3-enoyl-CoA reductase)
- ANXA3 (annexin A3)
- GALNT10 (polypeptide N-acetylgalactosaminyltransferase 10)
- COQ2 (coenzyme Q2, polyprenyltransferase)
- MATN2 (matrilin 2)
- DAG1 (dystroglycan 1)
- GPX2 (glutathione peroxidase 2)
- SERPINB6 (serpin family B member 6)
- GMDS (GDP-mannose 4,6-dehydratase)
- PAM (peptidylglycine alpha-amidating monooxygenase)
- CCNB2 (cyclin B2)
- CPNE1 (copine 1)
- RRM2 (ribonucleotide reductase regulatory subunit M2)
- CAV2 (caveolin 2)
- SLC16A3 (solute carrier family 16 member 3)
